Gene list: CPC006 HT115 6H-chemistry 2804-10.0
Species: Homo sapiens
Database: Enrichr library LINCS L1000 Chem Pert
Set type: genes differentially expressed after treatment with a drug or compound
Resource: https://clue.io/

Up-regulated or higher (128):
AASS, ABCA1, ACAA2, ADH5, AKAP8L, AKAP9, AKR1B1, ALDOB, ALG12, AMT, AMZ2, ANKRA2, ANKRD12, AP2S1, APBB2, APEH, APOE, AQP1, ARHGAP28, ARHGAP33, ARHGEF3, ASB4, ASMTL, ASRGL1, ATG12,
ATP11A, ATP2B3, AURKA, BAP1, BEST2, BNC2, BSPRY, C11ORF48, C11orf71, CAD, CAPG, CAPZA2, CARMIL1, CASKIN2, CCDC59, CCL25, CCND1, CCR9, CD44, CD81, CDC40, CDH3, CDHR1, CEP68, CEP97,
CLCN3, CLN3, CLU, CNOT7, CNPPD1, CTF1, CTNNAL1, DGCR11, DICER1, DNAH9, EDEM3, ENDOU, ENSA, EP300, EPOR, ERGIC3, ERLIN1, FAM149B1, FAM153A, FN1, FOXC2, GPR22, HADHA, HAUS5, HEMK1,
HLF, HNF4G, HNRNPAB, HOMER2, HSP90B1, HSPG2, IFNA14, IGHM, IL22RA1, IMPG1, ITGA4, ITGB5, JPT2, KIF15, LAP3, LOXL1, MAIP1, MEAK7, MELK, MIA2, MOG, MTERF4, MVB12B, MYO1F, NALF1,
NPHP4, NREP, NRG1, PAN2, PCDH7, PHGDH, PHKB, PKP3, PNMA2, POLD4, PRPF18, PTK2B, RAB11FIP2, REEP5, SH3BP5, SLC25A13, SLC27A3, SNCA, SPEN, SYNGR3, TBC1D1, TCERG1, TCF12, UBE2C, UBQLN2,
WASHC3, ZNF586, ZWINT

Down-regulated or lower (58):
CLEC1B, ZNF287, ZSCAN16, GAB2, BLNK, CHKA, ZNHIT1, CTAGE11P, JMJD6, PLXND1, BLOC1S1, HESX1, ATP6V0A2, FOXG1, CYP1A1, EYA2, DSP, CD4, CPNE3, ALDOA, ZNF839, NXT1, ZNF83, CASP1, EIF1,
EGFR, BCKDHB, POLR1HASP, ZNF93, APRT, ZPBP, COPB2, PPID, DHRS2, ZYX, PUM2, ZNF79, SLC26A1, CSTF1, EPB41L1, ZNF783, DAXX, TMT1A, CYFIP2, OXA1L, ZNHIT6, ALDH9A1, ZZEF1, CD7, ZRSR2,
NALF2, LAMB4, EBP, ZNHIT2, CMPK1, TLE1, ATF4, ZSCAN12
